Experiment: NR5A2 KD HUMAN GSE47803 CREEDSID GENE 1819 UP
Species: Homo sapiens
Database: ChEA3 benchmark signatures
Content: genes that go up after a single transcription factor is knocked out, knocked down or overexpressed (GEO study)

Genes (311):
TBC1D2, H4C8, EPAS1, BIK, PAM, ARFGEF3, TNFRSF1A, GALM, BCO1, PGD, PLPP1, DOP1B, WDFY1, PAFAH2, SLC50A1, ACOX2, ARRB1, CYP1B1, RAP1GAP, ABCA1, KLHDC2, LIMA1, SH3YL1, SLC30A7, CHCHD10,
ETFDH, RDH10, HSD17B7, COMT, MGST2, NABP1, BATF, IBTK, CD164, ELAPOR1, NTN4, IL18, TOGARAM1, CEMIP, HOXA5, PPT1, BTG2, LRRC26, SQSTM1, MTSS1, S100A6, CAB39, ZNF69, AMTN, ACKR2,
ALDH3A1, CTSH, CLDND2, SELENBP1, SASH1, SEC16A, MAL2, DHRS3, F12, NEK6, TMEM135, DNAJA4, ECHDC2, LRP5, TMPRSS4, TMEM245, RNF103, TUBA4A, WHR1, CEACAM5, ARF4, MANBA, ITPK1-AS1, IDH1, NPDC1,
ERP27, TYRP1, GFPT1, VSIG2, BLVRB, ERMP1, PSAP, FBXL16, TXNDC12, ST3GAL1, SLC11A2, BAMBI, RBM47, ELOVL5, DHRS2, NADK, NCSTN, ASB9, PSCA, SH3BGRL, TTC19, UPK2, MFSD11, CERS2, FAM174B,
H4C14, POGLUT3, PRODH, SLC45A3, SLC39A2, L3HYPDH, BAIAP2L1, SLC35C1, CKB, CAPN9, SLC35A1, CAPN13, CRACR2B, H19, SNORD13, RAB26, PGM1, GPX2, TCEA3, MBD4, GAMT, INHBB, CGNL1, MUC1, ACP6,
CCDC83, NOXA1, SLC22A5, LCN2, TMEM59, QPRT, ANG, ERO1A, MSMB, HSH2D, METRN, CYSRT1, DOCK8, PLA2G10, CCDC47, ABHD17C, NRP1, H2BC4, EMP1, GNA14, NCCRP1, NPEPL1, KLHL28, KRT81, AOC4P,
SUCLG2, MB, OSTM1, SELENOF, SC5D, PROS1, RSPH1, FGGY, FXYD3, IGF2R, BEX5, CYP4V2, WWC3, LAMP1, NT5C2, TMPRSS2, TICAM2, NANS, CYP1A1, CALU, DIP2B, CEACAM6, NUBPL, SOX9, SLC29A3,
FAM162A, ELF3, HILPDA, GLDN, GCHFR, BCAS1, AKR1C3, ZFHX3, TNS3, SOX2, MTMR6, ITGB2, MON2, PNPLA7, DENND11, MEIS1, ITGAV, ESYT2, PIR, PRKCH, HMGCS1, TGFBI, PEDS1-UBE2V1, TP53INP1, PLA2G4C,
ABCB6, PLBD1, MARK4, CBLB, TRAK1, SRCAP, P3H4, ALPP, LYPD3, LAMC1, CRISPLD2, PPFIBP2, LRP11, GPNMB, RND3, CYB561, AMDHD2, UPK3B, SLC41A2, NDRG1, ST3GAL4, SPIRE2, NRBP2, NCEH1, UBD,
RDH11, PEX19, CAPN8, HSDL2, IER3IP1, SERPINA5, DDIT4, ALDH1A3, ECH1, TXNRD1, USP49, ELP3, CPT2, APOE, LTBR, GPX3, P4HB, BFSP1, TSLIG3A, DENND5B, SLC12A2, MALL, ACY1, CPD, CRACDL,
MBTPS1, CREB3L2, GALNT12, CSAD, CABLES1, SAPCD2, SPATS2L, CROT, ELAPOR2, EPDR1, GAPVD1, LINC01213, H2AC11, ZNF486, MYO18A, SAR1A, GPT2, ITM2C, SMIM14, SCNN1A, ARL1, PTGFRN, TUBD1, GDF15, PYGL,
OCEL1, SERPINB1, S100P, NQO1, CLTC, DRAM1, GABBR2, SAT1, HMMR, CMBL, FGD3, ANK3, VASN, TPK1, LASP1, TMEM254, ARHGEF3, LRRFIP1, ABCC3, SLC16A3, TNFRSF18, PSME4, TXNIP, ADIRF, PEDS1,
TMEM230, GAL, H2BC8, PPP6R3, ENPP5, MCOLN1, TSPAN15, FUCA1, GGCX, BCAR3, TSKU
